Gene list: Resiquimod
Species: Homo sapiens
Database: Enrichr library LINCS L1000 Chem Pert Consensus Sigs
Set type: genes differentially expressed after treatment with a drug or compound
Resource: https://maayanlab.cloud/sigcom-lincs/#/Download

Up-regulated or higher (245):
ABCC4, ABHD5, ACKR3, ACLY, ACTN1, ADAMDEC1, ADIRF, AGR2, AKR7A2, ALDH18A1, ALOX5, ANKRD49, ANO10, APOBEC3B, APOLD1, ARG2, ARHGAP44, ARNT2, ATP1A1, ATP6V1B2, BANK1, BCL11A, BEX3, BIRC3, BMP2,
BMP4, BSPRY, C1R, CAV1, CAVIN1, CCL2, CCL4, CCL5, CCL8, CD40, CD59, CD69, CD74, CD9, CDC42, CDC42SE1, CDC45, CEACAM1, CEACAM6, CEACAM7, CFD, CHRDL1, CISD1, CKB, CLC,
COL10A1, COL1A2, COMMD3, CPA3, CPE, CREB1, CST4, CTSK, CXCL10, CXCL11, CXCL13, CXCL9, CYBRD1, CYCS, DEPP1, DES, DGKZ, DHRS11, DMAC2L, DNAJC15, DNM1L, DPM3, DSTN, EFEMP1, EFNB2,
EHF, EMP1, ENC1, ENO2, EPCAM, ERAP2, ERG, F2RL1, FAM162A, FGFR3, FKBP11, FKBP1A, FKBP5, FOXG1, FXYD3, FZD5, G3BP1, GALNT7, GBP2, GCH1, GIMAP4, GIMAP6, GLA, GLUL, GMFG,
GNA11, GNA15, GNPTAB, GPX2, GZMA, HAT1, HEPH, HIC2, HIGD1A, HIRA, HLA-DPA1, HLA-DRA, HLA-DRB1, HOPX, HSPG2, ICAM2, ID1, ID3, IDH3A, IFRD2, IKZF1, IL32, ITGAE, ITGB1BP1, JCHAIN,
KCNMA1, KDELR3, KIF1B, KRT13, KRT20, LAMA3, LCK, LEF1, LEPR, LGR5, LMO4, LRRC59, LTF, LUM, LY75, MANSC1, MCTP1, MDH1, MECOM, MEX3D, MFAP5, MICAL2, MMD, MMP7, MMRN1,
MRPL34, MRPS16, MZB1, NAGK, NBL1, NCF4, NDUFA8, NEDD9, NFE2L3, NKX3-1, NLRP2, NNMT, NR3C1, NSMCE4A, NUDT4, OLFM4, PACSIN2, PCNA, PCP4, PCSK2, PDIA3, PFKP, PGAM1, PGK1, PIEZO1,
PIK3CD, PINK1, PIP5K1B, PLA2G2A, PLK2, PLS1, PLVAP, PLXND1, POP5, POU2AF1, PPP3CB, PRKAG2, PRKAR2B, PRPF4, PRR5, PSMB3, PSMB9, PTBP3, RAD23B, RANBP1, RPN2, S100P, SERPING1, SH3BGRL, SI,
SLAMF7, SLC25A14, SLC26A2, SLC2A3, SLC2A5, SLC39A14, SNX11, SOD2, SORBS2, SPINK1, SPINT2, SST, STK26, STX3, SULT1E1, TAF15, TARP, TAX1BP3, TCEAL1, TCIM, TFF3, TGFBR2, TIAM1, TIE1, TIGAR,
TIMP3, TMEM106C, TMEM158, TNFRSF17, TOX3, TPD52, TPI1, TPST2, TRAPPC3, TSPAN12, TSPAN13, TST, UFD1, UGP2, UNC13B, VAMP5, VAMP8, VCAM1, VIL1, VWF

Down-regulated or lower (243):
ABHD11, ACVR1, ADAM12, ADAMTS1, ADGRG2, ADGRL2, AHR, AKR1B10, AKR1C2, ALCAM, ALDH1A3, ALDH8A1, ANKRD11, ANPEP, ANXA1, AOX1, APOD, AQP1, ARID4B, ASPA, ASPH, ASS1, BAMBI, BBOX1, BHMT,
BHMT2, BICC1, BIN1, BPHL, CA12, CA2, CBS, CCN6, CCNL1, CDC20, CDH2, CFI, CH25H, CHD1, COG7, COL9A3, CRABP2, CRYAB, CUBN, CX3CR1, CXCL12, CXCL8, CYP2E1, CYP4A11, DDX42,
DEFB1, DIO1, DKK1, DNAJA3, DOCK10, DOK5, DPYS, DZIP1, EDN3, EEF1A2, EEF1D, EFNA5, EHD3, EIF1AY, EMX2, EPB41L3, EPN2, ERBB3, FAM171A1, FAM50B, FBN2, FBXW7, FGF1, FKBP14, FLRT3,
FMO3, FNBP4, FOXL2, FZD6, G0S2, GALNT11, GAMT, GATM, GDF15, GLYAT, GNAI1, GNAS, GPR137B, GPR183, GRB14, GRINA, GSTA1, GTPBP8, HERPUD1, HEY2, HIP1, HMBOX1, HMGCS1, HNMT, HNRNPA1,
HOXC4, HOXC6, HPD, IBTK, IFI44, IFI44L, IFIT1, IFITM3, IFRD1, IL1R1, IPO13, IQCK, IRF9, ITGA4, KDM5D, KDSR, KLK7, KRT6A, KRT6B, KYNU, LDOC1, LGALS3, LGALS3BP, LSM5, LUC7L2,
LY6E, MAMLD1, MAOB, MATN2, MELK, METRN, MKNK2, MTDH, MUC16, MX1, MYRF, NAA16, NDNF, NES, NFATC4, NID1, NINL, NPIPA1, NPIPB3, NPR3, NR0B1, OLFML3, OXA1L, PABPC4, PBX1,
PCDH9, PCOLCE, PDZK1, PEG3, PFKL, PIK3C2B, PLAGL1, PLXDC1, PNISR, PNMA8A, PNN, POPDC3, PPP2R3A, PROM1, PRP4K, PSAT1, PTBP2, PTDSS1, PTN, PUF60, PXDC1, PXDN, RAB21, RABGGTB, RASSF2,
RBM26, RBMS1, RBP1, REV3L, RPS27L, RPS4Y1, RYR1, S100B, SARAF, SASH1, SC5D, SCGB1A1, SCGB2A1, SDC3, SEMA3B, SEMA5A, SERPINA5, SERPINA6, SERPINB2, SERPINB3, SESN1, SFN, SFRP1, SFTPA2, SLC16A4,
SLC17A3, SLC27A2, SLC38A1, SLC39A8, SLC4A2, SLC7A11, SLCO1B3, SOX11, SPON2, SPP1, SPRR2B, SPRY4, SS18, ST6GALNAC2, STC2, TACSTD2, TFAP2C, TFPI2, TGFBI, TGFBR3, THBS2, TMEM176B, TNFRSF10B, TPBG, TPD52L1,
TPPP3, TRIP6, TSPYL2, U2SURP, UBXN7, UCP2, UFM1, ULK2, VCAN, VDAC1, WLS, WNT5A, WT1, YTHDC1, ZBTB20, ZC3H7A, ZMAT3, ZNF536
